Organism: Homo sapiens
Source: Harmonizome dataset CMAP Signatures of Differentially Expressed Genes for Small Molecules
Set type: small molecule perturbation
Association: gene-small molecule associations by differential expression of gene following small molecule perturbation
Measurement: gene expression by microarray

Increased expression (99):
ABCB4, ABLIM1, ACAN, ALK, ANKMY1, AP1M2, APOE, ARHGEF9, ATN1, BIRC3, BPI, CACNA1I, CACNB1, CAP2, CCL4, CCSER2, CD200, CD34, CDC42, CDKN1C, CEACAM21, CEP41, CHRNA2, CXCL10, CYP2D6,
CYP3A5, CYP3A7, DAB2, DAPK3, DCAF17, DHRS12, DNAJC1, DNMT3L, ENPP1, ERG, FARP2, FER1L4, FLOT1, FSD1, GABBR2, GDF5, GK3, H2BC15, HAB1, HBP1, HOXA4, HUWE1, IFIT1, IFIT3, IFNA7,
IGLL1, INHBA, KCNJ2, KLHL36, LZTS3, MBNL2, MET, MMP11, MOXD1, MSRB2, MTARC2, MYCNOS, NLRP1, NTRK3, NUPR1, ODAD2, OR2F2, OSGIN2, PDE4DIP, PDX1, PLCL1, PLD3, PLN, PPP2R5A, PTGDS,
PTGER1, PTGER4, PVRIG, QPCTL, RARB, RASGRP2, RIMS1, SLC49A3, SMAD3, SMG7-AS1, SPPL2B, SPTLC2, SRC, SULT1A2, TCF20, TNKS, TRH, TRIM23, TRMT9B, TTC38, UNC93A, WWOX, ZBTB20, ZER1

Decreased expression (100):
ACTR8 ADGRE1 ADTRP AIRIM ALG12 ANKRD13C-DT AOPEP ASGR2 CAPN5 CATSPERZ CD1C CD69 CDK3 CHST10 CTSG DDN DDX6 DET1 DGKE DNAL4 ERCC2 ETV4 FAAP24 FCHO1 FOXRED2
FRMD1 FURIN GABRB2 GDAP1 GLCE GPD1L GPR27 HOXA1 HRAS IFT81 IGFBP4 INAVA KCNK5 KCTD15 KIAA0319L KIF21B KLK5 KLRG1 L2HGDH LACTB2 LAMB3 LNPEP LOC100286895 LOC390998 LRP3
LRP5 MAP3K2 MED9 MRGBP MRTFB MTA2 MUL1 MYO15A NDE1 NDUFAF7 NFS1 NINJ2 NOL6 PFAS PKN1 PPT2 PRSS12 PSPH PYCR1 PYGB RFTN1 SCUBE3 SEMA3G SIRT6 SLC1A3
SLC25A10 SLC39A14 SLC66A1 SLC7A5 SLCO4A1 SNAI1 SOX12 SPAG1 SURF2 TLCD3A TMEM158 TNFRSF10D TNFSF9 TPCN1 TRPV6 ULK1 USP32 USP5 XRCC3 ZBTB48 ZNF225 ZNF350 ZNF536 ZNF665 ZNF701

Gene set: trifluoperazine-6183
